# MCF7 ALVESPIMYCIN 100NM 24H

Organism: Homo sapiens
Source: Enrichr library Sciplex Drug Perturbation Signatures 2025
Set type: genes differentially expressed after treatment with a drug or compound
Resource: https://jaspar.elixir.no/

Up-regulated or higher (499):
ABCC5, ACACB, ACBD3, ACIN1, ACTR2, ADAMTS19, ADGRG6, ADI1, AFF4, AGPAT3, AHNAK, AKAP9, ALCAM, ALDH1A2, ALDH6A1, ANKRD12, ANKRD50, ANLN, ANXA3, AP1G1, APLP2, APPBP2, AQR, AREL1, ARFGEF1,
ARFGEF2, ARHGAP21, ARHGAP5, ARID2, ARL6IP1, ARTN, ASPM, ATG4B, ATOSA, ATP13A3, ATP1B1, ATP6AP1, ATP6V1A, ATP8B2, ATRX, AURKA, AVPI1, BASP1, BAZ2A, BBX, BCAS1, BCAS3, BCAS4, BCKDHB, BLTP1,
C1QTNF6, CAB39L, CACNB2, CACUL1, CALU, CAP1, CAPRIN1, CCDC170, CCDC186, CCDC47, CCNI, CCT4, CD47, CD55, CDC27, CDC50A, CDH18, CENPF, CEP15, CEP350, CEP95, CERS2, CERS4, CHD4, CHD6,
CHD8, CHURC1, CKAP4, CKS2, CLIP1, CLSTN1, CLTC, CLU, COBL, COL12A1, COPA, COPB1, COPE, COX6C, CPNE3, CSDE1, CTNNA3, CTNND2, CYB561, DCAF5, DCAF7, DCDC2, DDI2, DDX39B, DDX3X,
DDX42, DHCR24, DHRS2, DIAPH2, DIPK2A, DNAJA1, DNAJB1, DNAJC13, DPYD, DSCAM, DSG2, DSPP, DST, DSTN, DSTYK, EAPP, EEF2, EEIG2, EFCAB14, EIF3E, EIF4B, EIF4G3, ELAPOR1, EML5, ENPP1,
EPB41L5, EPHA6, ERBB3, ERBB4, ERC1, ERC2, ERMP1, ESYT2, EXOC5, FAF2, FAM107B, FAM217B, FBP1, FDFT1, FGD3, FGF13, FGFR2, FHIT, FKBP8, FLNA, FNBP1, FOSL2, FOXA1, FOXP1, FREM2,
FRMD3, FXR1, G3BP1, GAB2, GAN, GAPDH, GCC2, GFPT1, GGA2, GID8, GLCCI1, GLG1, GNAI2, GNAS, GNPNAT1, GNS, GOLGA2, GOLGA4, GOLGA8B, GOLGB1, GOLM2, GRB2, GREB1L, GTF3C4, H2AC6,
H2BC8, H3-3B, HCFC1, HDGF, HDLBP, HEATR5A, HECTD1, HELZ, HERC4, HIPK1, HIPK2, HLA-E, HMGB1, HMGCS1, HMMR, HP1BP3, HS6ST1, HSP90AA1, HSP90AB1, HSP90B1, HSPA1A, HSPA1B, HSPA8, HSPA9, HSPD1,
HSPH1, HTATSF1, HUWE1, IDI1, IL6ST, INSIG1, IRS1, ITM2B, ITM2C, ITPR2, ITPRID2, JUP, KDELR1, KDM5B, KIAA0319L, KIDINS220, KIF5B, KLHL5, KMT2A, KPNA2, KPNA6, KPNB1, LAMP2, LARP4B, LMBR1,
LONP2, LPGAT1, LRBA, LRRC58, LTBP1, LYN, LYPD6B, MAGT1, MALRD1, MAPK10, MAPK3, MARCHF6, MAVS, MBOAT7, MBTPS1, MDGA2, MDM2, MED13, MED13L, METTL16, MIA3, MKLN1, MKNK2, MMP16, MON2,
MPP7, MRTFB, MTA3, MTDH, MTSS1, MUC1, MUSK, MXD4, MYCBP2, MYLIP, MYO16, MYO5A, MYOF, N4BP2L2, NAALADL2, NCAM2, NCKAP5, NCOA1, NFAT5, NHSL2, NOTCH3, NPAS3, NPNT, NQO1, NR3C1,
NRG3, NSD1, NUCB2, NUCKS1, NUFIP2, OGA, P2RX4, PAN3, PANK3, PAPOLA, PATJ, PAWR, PCDH7, PCDH9, PCYOX1, PDCD4, PDE3B, PDE4D, PERP, PFDN4, PHF3, PHTF2, PIK3C2A, PJA2, PKN2,
PLEC, PLEKHA5, PLEKHB2, PNISR, POLR2B, PPL, PPM1D, PPM1K, PPP2R3A, PRC1, PRDX1, PRDX5, PREX1, PRKAR1A, PRKG1, PRPF3, PRPF40A, PRPF6, PRR11, PRRC2B, PRRC2C, PSEN1, PSMD6, PTEN, PTPN13,
PTPN14, PTPRF, PTTG1IP, QPRT, RABGAP1, RANBP9, RBL2, RBM39, RBM6, RDX, REPS1, RGS6, RHBDD2, RICTOR, RNF216, RNF43, ROCK2, RPL10A, RPL12, RPL13A, RPL15, RPL18, RPL23A, RPL29, RPL30,
RPL31, RPL35A, RPL37, RPL37A, RPL38, RPL6, RPL7A, RPLP0, RPS11, RPS2, RPS21, RPS28, RPS5, RPS6, RPS6KA2, RPS6KB1, RPS7, RPS8, RPS9, RRBP1, RSF1, RSRP1, S100A14, SCAF11, SCAMP2,
SCD, SDC4, SEC16A, SEC31A, SECISBP2L, SEL1L, SELENBP1, SERINC1, SERINC3, SESN2, SETD5, SEZ6L2, SF3B1, SFTPA2, SFXN1, SGMS1, SGPP1, SGSM2, SH3BP5, SIPA1L1, SLC12A2, SLC1A2, SLC26A2, SLC35E1, SLC38A1,
SLC39A6, SLC41A2, SLC43A2, SLC5A3, SLC7A2, SLTM, SMARCC2, SMIM14, SNRNP200, SNTB2, SON, SOS1, SOX2, SPOPL, SPPL2A, SQLE, SQSTM1, SRGAP1, SRRM2, ST13, STAG2, STARD10, STARD13, STIP1, STK24,
STK38, STRN3, STX16, SVIL, SYBU, SYDE2, SYNJ2BP, SYT1, TACC2, TAOK1, TAOK3, TAPBP, TAX1BP1, TBX2, TCF25, TCF7L1, TEX14, TFF3, TGOLN2, TLK2, TLN1, TM7SF3, TMBIM6, TMEM131, TMEM167A,
TMF1, TMPRSS4, TNRC6B, TNRC6C, TOB1, TOP2A, TP53, TPBG, TPT1, TRAM2, TRIM33, TRIM56, TRPS1, TTC6, TUG1, TWSG1, TXNRD1, UBA52, UBE2H, UBE2Z, UBE4A, UBR2, UBTF, URI1, USP34,
USP9X, UST, UTRN, VIRMA, VPS13C, WASHC4, WIPF1, WWC3, WWOX, XIAP, XPO1, XRN1, YME1L1, YPEL3, YWHAZ, YY1, ZDHHC20, ZFC3H1, ZIC1, ZKSCAN1, ZMYND8, ZNF385B, ZNF652, ZNF791

Down-regulated or lower (497):
KAZN, MAP3K5, NTN1, TUBD1, VEGFB, RTN4, PARD3, SLC4A7, NPDC1, RPS6KA5, PPCDC, CD63, LRP1B, PRKDC, JMJD1C, B4GALT1, BRCA1, AOPEP, IGFBP5, SLC52A2, CTSD, ERRFI1, DIAPH3, PMEPA1, PARD6B,
TBC1D5, KRT8, SEMA3C, HIF1A, SCUBE2, PRIM2, NIBAN2, TANC2, MAP4K3, TBC1D16, MAP3K9, ARSG, HM13, INPP4B, PRKAR2A, ACOT7, SLCO3A1, RNASE12, E2F3, CUEDC1, TBCD, ABCC3, SP3, CYP1B1, CMC2,
TJP1, AKAP1, DYNC2I2, ANKRD27, N4BP3, NSD2, NCOR2, CHCHD3, RFWD3, BAZ1A, PSPC1, GPRC5A, DGKH, MIPOL1, XRCC5, GIPC1, TIAM1, CYRIB, CCND1, PTGES3, TBC1D14, EML4, TMCC1, RMND1, SRPK1,
VPS72, TMEM150C, EIF4G1, KRT19, TOP1, PPP2R5E, MAST2, ZNF367, TMPO, LURAP1L, TPD52L1, ARID1B, APBB2, FAM222B, CD151, UVRAG, SLC39A11, RANBP17, RBM15, ABL1, MUC16, VCL, SIK3, DENND1A, CCSER1,
LRRFIP2, THBS1, CNKSR3, RGS12, GINS2, NR6A1, ASCC3, JARID2, RHOBTB3, KRT18, USP32, COBLL1, TET2, PRDX2, ZNF718, CDK13, MAP7, STIL, SAMD1, CDKAL1, OSBPL10, PRKRIP1, LLGL2, FANCA, CADPS2,
CBR4, MYB, TMEM64, AMZ1, WWP1, FLNB, GTF2I, UBB, SYT12, NRCAM, STX8, GRHL2, CHLSN, GMDS, PABPC1, STRBP, COX8A, P4HB, LY6E, DDX6, SLC27A4, SREBF2, POLR2A, MACF1, GABPB2,
COL18A1, CPA6, NFIB, PTPN3, EPS15L1, TMOD3, ABTB2, ENO1, CLDN3, PKM, CEP78, EPB41, GNA14, SIPA1L3, TUBA1B, TBCA, NFATC2, PDXK, BRI3BP, VAV2, SECISBP2, SAE1, ESR1, CHD9, ZNF609,
KNTC1, UBL4A, FOXK2, NDUFAF6, ACACA, PPM1B, MYH14, SETDB1, FAM234A, YAP1, RAB31, KAT6B, PROSER2, COP1, NUP188, RFX3, HPCAL1, INO80, SLC25A24, THADA, NHP2, CPEB3, SHLD2, FANCC, SHROOM2,
PLXDC2, MGMT, HDGFL3, POLA1, TMEM178B, PPIB, SFXN2, ZCCHC7, BABAM2, NECTIN2, PBX3, RRM2, TRAPPC9, DNA2, MAP3K1, CENPP, DAAM1, EZH2, RPL35, TSEN2, PFN1, WWC1, IGF1R, R3HDM2, TUBB,
SOX4, SPIDR, BRIP1, AK1, HNRNPF, LPP, ARHGAP26, MGAT5, SMYD3, NEBL, CELSR2, ZNRF3, CACNG4, PPM1H, SHOC2, PRKAR1B, FRMD5, EZR, ISG15, CEP192, PTPRG, PCCA, VRK1, PIK3CB, ANO10,
CA4, CAMK1D, VTI1A, PPM1G, TRIO, VAV3, PLCB1, ATP1A4, RABGAP1L, POLE2, NAV1, SEC11A, SPSB1, SPIRE1, RBL1, DNMBP, HDAC4, DEGS2, DPH6, LDLRAD4, GNAQ, MYBL1, TRIM37, MRTFA, SULF2,
SLC25A25, CXXC5, PPP6R2, SAMD4A, EHBP1, ZMYM2, TBC1D9, EEIG1, SDK1, TM7SF2, CDV3, RPRD2, CASP8AP2, LRP11, DTNBP1, MARK3, RAPGEF1, GATAD2B, DNM2, NHERF1, GFRA1, CTNNA1, PA2G4, ANKS1B, LIN52,
ARL15, UGDH, PKP4, LRIG1, MAML3, NSMCE2, MYBL2, EXT1, PITPNC1, MLPH, PPM1E, TPM4, MAP3K20, SEPTIN9, RCOR1, SLC1A5, KRT80, PHF14, ATP5MF, GREB1, NUDCD3, ILF3, SHISA5, THSD4, MAST4,
ELP2, VMP1, SCAI, EPHA4, FBXW4, EYA2, STC2, GSE1, CNNM2, POLG2, PACS1, SMAD3, PRMT3, TCF7L2, TPI1, H1-10, CEP128, ETV6, PCSK6, LOC112694756, PAFAH1B1, TMED8, BMERB1, FOXK1, OGDH,
ABHD11, PLEKHA7, TBL1X, PBX1, SKA2, HS6ST3, CUX1, SLF2, TMEM164, GATAD2A, GALNT6, RNF168, SERINC5, SIDT1, CMIP, TLN2, ZFAND3, BMPR2, FZR1, COA1, RMND5B, RHEB, RERE, GLE1, MASTL,
RAD51B, CTCF, HELLS, COL4A5, CLSTN2, AGR2, PRKCA, SNX29, IMMP2L, MAP4, AGAP1, XPO6, SERPINA3, DOCK1, POTEF, ZNRF1, SRSF4, REXO2, ZNF217, CMSS1, MSI2, SPRED2, VKORC1, THOC7, FBXL17,
ITGB6, PTPRA, CTBP2, PPA2, TAC4, NLN, DOP1B, EMP2, SMG6, FAF1, FUS, PCLO, SLC6A4, TET3, ADIPOR2, MGLL, ANKRD11, PPP3CB, EPN2, SCCPDH, SLC20A2, DOCK9, MCM7, NUMB, SH3RF1,
AP2S1, MYO9A, ELOVL6, SBF2, NRF1, RBPMS, CAMKMT, LARGE1, ACOD1, DYRK1A, CARM1, NHSL1, NCOA3, ST6GALNAC2, DLG5, CREB1, ABR, RASSF3, MIDEAS, FERMT2, DTNA, EEF1D, PTPRE, NF1, ATP2C2,
PFKFB3, GTF2IRD1, SPNS1, MROH1, GPHN, ASAP2, HNRNPAB, HLCS, PRKCE, TOM1L2, SYTL2, ABHD2, KIAA1671, NCEH1, NR2F2, MKI67, FMN1, ELOF1, RBFOX2, DNAJC5, NECAB1, MCM4, GATA3, KIAA0586, STAT1,
HSPB1, CADM1, GFOD1, PUS7, MED12L, FANCI, BMP7, CDR2, HEATR6, SLC7A1, BARD1, EVL, ASH1L, CA12, MYO10, NHS, CFAP44, MYH9, ATAD2, ZNF627, XBP1, ARB2A
